Organism: Homo sapiens
Source: Enrichr library LINCS L1000 Chem Pert
Set type: genes differentially expressed after treatment with a drug or compound
Resource: https://clue.io/

Up-regulated or higher (116):
- ABCA1 (ATP binding cassette subfamily A member 1)
- ABCA5 (ATP binding cassette subfamily A member 5)
- ABCA6 (ATP binding cassette subfamily A member 6)
- ABCC5 (ATP binding cassette subfamily C member 5)
- ACTG1 (actin gamma 1)
- ADH5 (alcohol dehydrogenase 5 (class III), chi polypeptide)
- ADRA1A (adrenoceptor alpha 1A)
- AHNAK (AHNAK nucleoprotein)
- ALDOB (aldolase, fructose-bisphosphate B)
- ALMS1 (ALMS1 centrosome and basal body associated protein)
- AMZ2 (archaelysin family metallopeptidase 2)
- ANKRD12 (ankyrin repeat domain 12)
- APBB2 (amyloid beta precursor protein binding family B member 2)
- APEH (acylaminoacyl-peptide hydrolase)
- APOE (apolipoprotein E)
- AQP7 (aquaporin 7)
- ARHGAP19 (Rho GTPase activating protein 19)
- ASRGL1 (asparaginase and isoaspartyl peptidase 1)
- ATRAID (all-trans retinoic acid induced differentiation factor)
- BAZ2B (bromodomain adjacent to zinc finger domain 2B)
- BCR (BCR activator of RhoGEF and GTPase)
- BHLHE40 (basic helix-loop-helix family member e40)
- BHMT (betaine--homocysteine S-methyltransferase)
- BNC2 (basonuclin zinc finger protein 2)
- BUB1 (BUB1 mitotic checkpoint serine/threonine kinase)
- C11ORF48
- C6orf62 (chromosome 6 open reading frame 62)
- CAPG (capping actin protein, gelsolin like)
- CAT (catalase)
- CBLL1 (Cbl proto-oncogene like 1)
- CCDC22 (CCC complex scaffolding subunit CCDC22)
- CCKAR (cholecystokinin A receptor)
- CD36 (CD36 molecule (CD36 blood group))
- CD81 (CD81 molecule)
- CDC42EP4 (CDC42 effector protein 4)
- CDH10 (cadherin 10)
- CDHR1 (cadherin related family member 1)
- CENPI (centromere protein I)
- CENPS (centromere protein S)
- CEP68 (centrosomal protein 68)
- CEP76 (centrosomal protein 76)
- CHPF2 (chondroitin polymerizing factor 2)
- CIZ1 (CDKN1A interacting zinc finger protein 1)
- CLN3 (CLN3 lysosomal/endosomal transmembrane protein, battenin)
- CLU (clusterin)
- CNMD (chondromodulin)
- COL4A3 (collagen type IV alpha 3 chain)
- COMMD8 (COMM domain containing 8)
- CPD (carboxypeptidase D)
- CRAT (carnitine O-acetyltransferase)
- CRBN (cereblon)
- CTRB2 (chymotrypsinogen B2)
- CYLD (CYLD lysine 63 deubiquitinase)
- CYP2C9 (cytochrome P450 family 2 subfamily C member 9)
- CYP2W1 (cytochrome P450 family 2 subfamily W member 1)
- CYP51A1 (cytochrome P450 family 51 subfamily A member 1)
- DDX18 (DEAD-box helicase 18)
- DEXI (Dexi homolog)
- ELAVL1 (ELAV like RNA binding protein 1)
- ENDOU (endonuclease, poly(U) specific)
- ENSA (endosulfine alpha)
- EP300 (EP300 lysine acetyltransferase)
- ERGIC3 (ERGIC and golgi 3)
- ERLIN1 (ER lipid raft associated 1)
- FOXC2 (forkhead box C2)
- GOLGA2 (golgin A2)
- GSTM1 (glutathione S-transferase mu 1)
- HCG4B (HLA complex group 4B)
- HEBP1 (heme binding protein 1)
- HLF (HLF transcription factor, PAR bZIP family member)
- HLTF (helicase like transcription factor)
- HOXA11 (homeobox A11)
- HSPA13 (heat shock protein family A (Hsp70) member 13)
- HSPH1 (heat shock protein family H (Hsp110) member 1)
- IGHM (immunoglobulin heavy constant mu)
- IL16 (interleukin 16)
- ITGA8 (integrin subunit alpha 8)
- KCNJ12 (potassium inwardly rectifying channel subfamily J member 12)
- KCNK7 (potassium two pore domain channel subfamily K member 7)
- KNL1 (kinetochore scaffold 1)
- LDHC (lactate dehydrogenase C)
- LDLRAP1 (low density lipoprotein receptor adaptor protein 1)
- LOC389906
- LOXL1 (lysyl oxidase like 1)
- MBNL2 (muscleblind like splicing regulator 2)
- MELK (maternal embryonic leucine zipper kinase)
- MIA2 (MIA SH3 domain ER export factor 2)
- MISP (mitotic spindle positioning)
- MRPL15 (mitochondrial ribosomal protein L15)
- MTMR7 (myotubularin related protein 7)
- NFX1 (nuclear transcription factor, X-box binding 1)
- NOSIP (nitric oxide synthase interacting protein)
- NR0B1 (nuclear receptor subfamily 0 group B member 1)
- NR0B2 (nuclear receptor subfamily 0 group B member 2)
- PAX4 (paired box 4)
- PLCE1 (phospholipase C epsilon 1)
- PMM2 (phosphomannomutase 2)
- PPP2R5D (protein phosphatase 2 regulatory subunit B'delta)
- PROS1 (protein S)
- PSMB5 (proteasome 20S subunit beta 5)
- PTK2B (protein tyrosine kinase 2 beta)
- PXN (paxillin)
- RPA2 (replication protein A2)
- SH3BP5 (SH3 domain binding protein 5)
- SLC27A3 (solute carrier family 27 member 3)
- SMC1A (structural maintenance of chromosomes 1A)
- SNCA (synuclein alpha)
- SYNGR3 (synaptogyrin 3)
- TLCD3A (TLC domain containing 3A)
- TMEM258 (transmembrane protein 258)
- TP53 (tumor protein p53)
- UBQLN2 (ubiquilin 2)
- USP14 (ubiquitin specific peptidase 14)
- XYLB (xylulokinase)
- ZZEF1 (zinc finger ZZ-type and EF-hand domain containing 1)
- ZZZ3 (zinc finger ZZ-type containing 3)

Down-regulated or lower (115):
- CUL5 (cullin 5)
- DNAJA2 (DnaJ heat shock protein family (Hsp40) member A2)
- HMMR (hyaluronan mediated motility receptor)
- ASTN1 (astrotactin 1)
- FBXW4P1 (F-box and WD repeat domain containing 4 pseudogene 1)
- DBP (D-box binding PAR bZIP transcription factor)
- CDC14B (cell division cycle 14B)
- CHD3 (chromodomain helicase DNA binding protein 3)
- LSR (lipolysis stimulated lipoprotein receptor)
- WIPF2 (WAS/WASL interacting protein family member 2)
- BCLAF1 (BCL2 associated transcription factor 1)
- CCL18 (C-C motif chemokine ligand 18)
- ASMT (acetylserotonin O-methyltransferase)
- CISD1 (CDGSH iron sulfur domain 1)
- CNOT4 (CCR4-NOT transcription complex subunit 4)
- ADAM5 (ADAM metallopeptidase domain 5 (pseudogene))
- FERMT2 (FERM domain containing kindlin 2)
- ETAA1 (ETAA1 activator of ATR kinase)
- TMCO1 (transmembrane and coiled-coil domains 1)
- RALA (RAS like proto-oncogene A)
- GABBR2 (gamma-aminobutyric acid type B receptor subunit 2)
- ACTB (actin beta)
- CD6 (CD6 molecule)
- DSP (desmoplakin)
- FBRS (fibrosin)
- ARHGAP35 (Rho GTPase activating protein 35)
- FLAD1 (flavin adenine dinucleotide synthetase 1)
- MYL9 (myosin light chain 9)
- ARHGEF11 (Rho guanine nucleotide exchange factor 11)
- ADCY1 (adenylate cyclase 1)
- MARS1 (methionyl-tRNA synthetase 1)
- TARBP1 (tRNA guanosine 2 -O-methyltransferase TARBP1)
- MNAT1 (MNAT1 component of CDK activating kinase)
- CXCL2 (C-X-C motif chemokine ligand 2)
- TRAPPC6A (trafficking protein particle complex subunit 6A)
- DYNLL1 (dynein light chain LC8-type 1)
- HAUS7 (HAUS augmin like complex subunit 7)
- LAGE3 (L antigen family member 3)
- KNG1 (kininogen 1)
- KIFBP (kinesin family binding protein)
- PIERCE1 (piercer of microtubule wall 1)
- ATP6V1D (ATPase H+ transporting V1 subunit D)
- COPS8 (COP9 signalosome subunit 8)
- ITGB5 (integrin subunit beta 5)
- ANKLE2 (ankyrin repeat and LEM domain containing 2)
- MAPK9 (mitogen-activated protein kinase 9)
- ALDOB (aldolase, fructose-bisphosphate B)
- CD8B (CD8 subunit beta)
- BCL6 (BCL6 transcription repressor)
- NRIP2 (nuclear receptor interacting protein 2)
- ZNF493 (zinc finger protein 493)
- DIMT1 (DIM1 rRNA methyltransferase and ribosome maturation factor)
- ANKHD1 (ankyrin repeat and KH domain containing 1)
- AHCYL2 (adenosylhomocysteinase like 2)
- ANXA3 (annexin A3)
- ZSCAN2 (zinc finger and SCAN domain containing 2)
- PTPRF (protein tyrosine phosphatase receptor type F)
- ZNF10 (zinc finger protein 10)
- CTRL (chymotrypsin like)
- GPR161 (G protein-coupled receptor 161)
- ATP6V0E1 (ATPase H+ transporting V0 subunit e1)
- NRIP3 (nuclear receptor interacting protein 3)
- NR2E3 (nuclear receptor subfamily 2 group E member 3)
- RETREG2 (reticulophagy regulator family member 2)
- LRRC15 (leucine rich repeat containing 15)
- STAT5B (signal transducer and activator of transcription 5B)
- LBR (lamin B receptor)
- ASS1 (argininosuccinate synthase 1)
- ATP8B4 (ATPase phospholipid transporting 8B4 (putative))
- CAPNS1 (calpain small subunit 1)
- ANKRD36BP2 (ankyrin repeat domain 36B pseudogene 2)
- ALDH9A1 (aldehyde dehydrogenase 9 family member A1)
- AASDHPPT (aminoadipate-semialdehyde dehydrogenase-phosphopantetheinyl transferase)
- ADGRB3 (adhesion G protein-coupled receptor B3)
- ELAVL4 (ELAV like RNA binding protein 4)
- FOLH1 (folate hydrolase 1)
- OGFOD3 (2-oxoglutarate and iron dependent oxygenase domain containing 3)
- ARL1 (ARF like GTPase 1)
- GUCY1A2 (guanylate cyclase 1 soluble subunit alpha 2)
- CAPN9 (calpain 9)
- ABCG1 (ATP binding cassette subfamily G member 1)
- BCAR3 (BCAR3 adaptor protein, NSP family member)
- CLEC1B (C-type lectin domain family 1 member B)
- MEST (mesoderm specific transcript)
- DUSP3 (dual specificity phosphatase 3)
- CAMLG (calcium modulating ligand)
- EID1 (EP300 interacting inhibitor of differentiation 1)
- ATP2A3 (ATPase sarcoplasmic/endoplasmic reticulum Ca2+ transporting 3)
- NPY (neuropeptide Y)
- BABAM2 (BRISC and BRCA1 A complex member 2)
- AMELY (amelogenin Y-linked)
- TIMELESS (timeless circadian regulator)
- EGFR (epidermal growth factor receptor)
- BAZ2A (bromodomain adjacent to zinc finger domain 2A)
- CMA1 (chymase 1)
- GRIN1 (glutamate ionotropic receptor NMDA type subunit 1)
- BLK (BLK proto-oncogene, Src family tyrosine kinase)
- CES3 (carboxylesterase 3)
- BBLN (bublin coiled coil protein)
- CAPRIN1 (cell cycle associated protein 1)
- ATP9A (ATPase phospholipid transporting 9A)
- MIF (macrophage migration inhibitory factor)
- CLDN11 (claudin 11)
- GNPAT (glyceronephosphate O-acyltransferase)
- GAR1 (GAR1 ribonucleoprotein)
- MSH6 (mutS homolog 6)
- IL1R1 (interleukin 1 receptor type 1)
- FASTKD1 (FASTK mitochondrial RNA regulator 1)
- POP4 (POP4 ribonuclease P/MRP subunit)
- CASP10 (caspase 10)
- INTS1 (integrator complex subunit 1)
- ALDOA (aldolase, fructose-bisphosphate A)
- APPBP2 (amyloid beta precursor protein binding protein 2)
- PVR (PVR cell adhesion molecule)
- CAPN3 (calpain 3)

Gene list: CPC010 MCF7 24H-k784-3188-10.0
